Organism: Rattus norvegicus
Source: Enrichr library TG GATES 2020
Set type: genes differentially expressed in rat or human cells and tissues after a compound
Resource: https://toxico.nibiohn.go.jp/english/

Genes (153):
Ablim3, Abtb3, Ackr4, Acmsd, ALDR5, Ammecr1l, Amotl2, Por, Arhgef19, Asl, Atxn7l1, Bckdhb, Bmf, Bnip3, Ccdc167, Cd320, Cfap20, Cgn, Chd7, Chlsn, Chmp4c, Cimap1b, Cish, Clec14a, Cmya5,
Coq10b, Crebrf, Ctdspl, Cyp17a1, Cyp3a9, Dcaf13, Dusp1, Edem1, Eif1a, Eif4ebp3, Eri2, Exph5, Fbxl17l1, Fbxo30, Fkbp5, Fmo3, Foxa2, Foxo3, Foxp1, Got1, Gpatch4, Gpr146, H2-q7-ps1, Hacl1, Hecw2,
Hes6, Huwe1, Hycc2, Id2, Id4, Ier2, Igf2bp3, Il6r, Il6st, Inhba, Irs2, Isg20, Itpr1, Kank2, Klf10, Klf11, Klf9, Lgalsl, Lgr4, LOC100912031, LOC100912041, Lpin1, Lyst, Mbnl2, Mbp,
Mfsd2a, Mgp, Mid1ip1, Morc4, Mt2, Myc, Myo1b, N4bp2l1, Nampt, Nedd4l, Nedd9, Net1, Nfe2l2, Nrbp2, Nudt4, Oaf, Osgin2, Otub2, Pcsk9, Pdk4, Pfkfb1, Pla2g12a, Plxna2, Polg2, Ppargc1a,
Ppm1k, Pptc7, Ptpn4, Rapgef4, Rapgef5, Rb1, Retreg1, Rgs3, Rrs1, RT1-Ba, RT1-CE16, Scly, Sdc4, Sds, Sgms1, Sh3bgrl2, Sh3bp5, Sin3a, Slc13a4, Slc16a10, Slc19a2, Slc25a15, Slc25a33, Smarcd2, Sowahc,
St3gal1, Stard13, Syne1, Tent5a, Thoc5, Tmem252, Tmem38b, Tnfaip8l1, Tom1l2, Trib1, Trib3, Trim36, Trmt61a, Tsc22d1, Tsku, Tuba4a, Tubb2a, Ube2g2, Vldlr, Wasl, Xbp1, Xiap, Xk, Zbtb20, Zfp639,
Zfp654, Zkscan1, Zscan5b

Set: 3hr amiodarone
